Organism: Homo sapiens
Source: Harmonizome dataset LINCS L1000 CMAP Chemical Perturbation Consensus Signatures
Set type: small molecule perturbation
Association: gene-small molecule associations by differential expression of gene following small molecule perturbation
Measurement: gene expression by L1000 assay

Increased expression (223):
TADA3, U2AF2, LINC00623, RNF187, RAB1B, UROD, BANF1, HSPBP1, LILRP2, CPSF4, SCAND1, MARCKSL1, ARPC4, DDX41, MEA1, ANAPC2, GPATCH3, MACROD1, RPH3AL, FANCA, ZNF544, ERI3, PPP2R1A, NCDN, CNNM3,
NDUFA3, GADD45B, PDK2, DPM3, RMND5B, ASPSCR1, EIF3G, TRIM3, C1QTNF1, MLST8, GRWD1, SAC3D1, NDRG3, NDUFS6, VPS4A, ALKBH4, LYRM4, RNF220, VIPAS39, ATP5ME, MSRB2, BIRC5, MAP3K11, STX8, VPS51,
ABCC8, NTHL1, ERAL1, ABHD14A, GPR18, AREL1, DENND2B, CNP, GTF2IRD1, TM9SF4, SCN1B, ALDH3A2, XYLT2, BRINP1, CRTAM, SFI1, TACC3, AGBL5, LASP1, TMEM39B, IL27RA, TBL3, JUP, CUTA, CD1D,
NELFB, TMEM115, C11orf68, SURF1, PIAS2, MPG, TFE3, GATD3, SOCS7, RETREG3, SPATA20, UBE2C, RRP8, PIGQ, EIF3L, ANAPC15, ATP5MC2, TNF, MYG1, MEGF9, CDK10, COA3, KIAA0319L, SPANXD, SERPINB6,
NUP62, SURF2, GRTP1, PTPN4, IFITM2, YWHAE, THYN1, PITPNC1, UBE2D4, EHMT2, EIF3D, PHB2, CSF2, NDUFS8, MRPL28, GSTM5, ZNHIT2, SF3A3, USP21, ETFB, CDKAL1, ATP8A2, TMEM222, HBD, ESRP2,
PTOV1, PTPA, TBC1D17, MAPRE3, MRGBP, PRDM16, BMP8B, BRMS1, ECSIT, BRD3OS, PPIE, SPAG11B, CCL21, CNGB3, PRKAB2, CCDC106, CISD1, SAMM50, ARL2, RIT2, AP2S1, TECR, GNG11, EXT1, EMC6,
KIAA0930, MRPL2, GSK3B, ATG7, CFP, RRAGB, ZNF580, CENPT, TMUB2, NIPAL3, S100A13, LINC01278, LGALS2, S100A12, NIPSNAP1, BBLN, NUDCD3, SLC12A6, USP19, MCRS1, HIF1AN, COG4, CYP3A4, ITGAL, FAM193B,
PKIG, ASB13, WDR6, SMG6, VPS37B, NDUFB7, PFDN5, CA10, NPC2, BABAM1, RUNX2, PRR5, CST3, HOXC10, SPG7, FOXE1, CD48, TUBG2, KARS1, YJU2, CAPNS1, EHD2, USF2, TPST2, RPRM,
TPCN1, SARS2, FBXL18, RBMS3, IRF2BP1, SKIC2, TEAD4, TCEA2, CXCL2, FGF21, DRG2, CYP4A11, SUPV3L1, DALRD3, SNU13, PRL, AAR2, ATG4B, PLEKHO1, ATPAF2, PLA2G6, TBCD, SNTG2

Decreased expression (213):
PDE8A, PDHX, UBE2A, SLC27A6, VAMP7, SH3BP5, CDK2, BAZ1A, THOC2, SEC23IP, LRRFIP1, ZNF654, CHMP2B, PGRMC1, TOR1AIP1, SMCHD1, USO1, CRYZ, PTTG1IP, GDPD3, AKAP11, PSIP1, CAB39, BNIP2, SMC4,
MOB1A, SERPINB13, ODAD2, LIMK2, CAND1, IFT57, DUSP11, CLIC4, EFNA1, TMED10, RBBP6, HPGD, LRIG1, DUSP14, TAB2, MFN1, ARFGEF2, PLIN4, SLBP, KHDC4, ZC3H13, DOK5, IL4R, RAB9A, USP20,
SERINC5, NOL8, SLC25A5, HELLS, MPHOSPH10, CHAF1B, TWSG1, TAOK3, PLCXD1, GLO1, UGGT2, LALBA, HSPA13, FAM120A, GNL3, PTGER3, ISOC1, VPS54, TWF1, KNTC1, LTN1, MTDH, PDIA5, CDC50A, TRMT11,
TMED5, BICD2, RNF6, TMEM40, CAPRIN1, WASHC5, CRYBG1, GFPT1, NUDT9, TREML2, TUT7, GOSR1, AP3B1, TNKS2, SMARCA5, UBXN4, RAB21, HSPA4L, SNAP23, TFRC, ANKRA2, KRT83, SQLE, WDR26, CCR4,
EMC2, AKT1, PER2, INPP1, SMARCC1, TGM5, IFNA17, PGK1, FBXW7, ZFR, TASOR2, MTO1, HSP90AA1, HIGD1A, SERINC1, SYPL1, DAPK1, ZFC3H1, CDC37L1, ADGRG6, SLPI, SEMA4A, IDH3A, CYP19A1, SPTSSA,
OSBPL2, BTAF1, PRDM10, ZNF451, NFX1, MTR, PEX13, SLC39A6, PDE10A, FRYL, TRIP11, FNBP1, YIPF6, NT5DC3, ACSL3, SRPK1, CA5B, MCM2, LOXL3, PCNP, RPGR, ANXA4, PHF20L1, B3GNT3, LTBP1,
ZC3H7A, SERP1, RRH, TMF1, ATR, ANKRD17, TRPV6, MAS1, ZNF529, OPN3, NAA35, TAF4B, DCLK2, ANKS1B, SEC63, BAMBI, ELOVL5, CDK7, ZDHHC13, FOXJ1, VPS13C, OR3A3, MYB, SPG11, SLC28A3,
PTPRR, CD55, DONSON, SON, PKIA, NFIC, SLC16A10, DDX21, SEC24D, PARP4, ENOPH1, TMEM50A, CATSPERB, PARP16, UNC5B, CENPE, CD200, WNK1, PALLD, BCL2L2, RANBP9, VGLL1, RFX3, FBXL12, RASSF2,
YWHAQ, TUSC3, NEMP1, DENND4C, LGI2, HAND2-AS1, IL1R2, HSD17B12, CLPX, PRNP, MPC2, TESK2, CNTRL

Set: BRD-K33606137
